Organism: Homo sapiens
Source: Harmonizome dataset Carcinogenome Chemical Perturbation Carcinogenicity Signatures
Set type: small molecule perturbation
Association: gene-small molecule perturbation associations by differential expression of gene following small molecule perturbation
Measurement: gene expression by L1000 assay

Increased expression (21):
BACE2 CXCL2 LCN2 MLLT11 AMDHD2 CCNF CCL2 GFOD1 PRR15L ATP11B NMU TIAM1 SSBP2 SRC RXYLT1 GPER1 FKBP14 DIPK1A GPATCH8 RRAGA CXCL3

Decreased expression (15):
- LDHD (lactate dehydrogenase D)
- IARS2 (isoleucyl-tRNA synthetase 2, mitochondrial)
- ST6GALNAC2 (ST6 N-acetylgalactosaminide alpha-2,6-sialyltransferase 2)
- CCNB2 (cyclin B2)
- MTFR1 (mitochondrial fission regulator 1)
- DHRS7 (dehydrogenase/reductase 7)
- GNAS (GNAS complex locus)
- CPNE3 (copine 3)
- DERA (deoxyribose-phosphate aldolase)
- CDC25B (cell division cycle 25B)
- IPO13 (importin 13)
- PHKB (phosphorylase kinase regulatory subunit beta)
- CAPN10 (calpain 10)
- ITGB1BP1 (integrin subunit beta 1 binding protein 1)
- CHIC2 (cysteine rich hydrophobic domain 2)

Gene list: CRCGN011_HEPG2_24H:M09
carbon-tetrachloride 9.85 um perturbation at 24 h in HEPG2 (Carcinogenome)
